# CPC019 A375 6H-BRD-K28120860-10.0

Organism: Homo sapiens
Source: Enrichr library LINCS L1000 Chem Pert
Set type: genes differentially expressed after treatment with a drug or compound
Resource: https://clue.io/

Up-regulated or higher (81):
- ARHGAP35 (Rho GTPase activating protein 35)
- C11orf71 (chromosome 11 open reading frame 71)
- COPZ2 (coat protein complex I subunit zeta 2)
- KIF5C (kinesin family member 5C)
- CTF1 (cardiotrophin 1)
- CAV2 (caveolin 2)
- GABBR2 (gamma-aminobutyric acid type B receptor subunit 2)
- CHIT1 (chitinase 1)
- HECW1 (HECT, C2 and WW domain containing E3 ubiquitin protein ligase 1)
- DOCK9 (dedicator of cytokinesis 9)
- ESR1 (estrogen receptor 1)
- MNAT1 (MNAT1 component of CDK activating kinase)
- JUN (Jun proto-oncogene, AP-1 transcription factor subunit)
- IGFBP1 (insulin like growth factor binding protein 1)
- GRID2 (glutamate ionotropic receptor delta type subunit 2)
- PRCP (prolylcarboxypeptidase)
- PCDH7 (protocadherin 7)
- ERLIN1 (ER lipid raft associated 1)
- ADCY2 (adenylate cyclase 2)
- AP2S1 (adaptor related protein complex 2 subunit sigma 1)
- HSD17B11 (hydroxysteroid 17-beta dehydrogenase 11)
- DNAH9 (dynein axonemal heavy chain 9)
- ALDH4A1 (aldehyde dehydrogenase 4 family member A1)
- CBLL1 (Cbl proto-oncogene like 1)
- SMNDC1 (survival motor neuron domain containing 1)
- CDH3 (cadherin 3)
- CDHR1 (cadherin related family member 1)
- CYP2W1 (cytochrome P450 family 2 subfamily W member 1)
- DCAF10 (DDB1 and CUL4 associated factor 10)
- COL8A2 (collagen type VIII alpha 2 chain)
- SLC27A3 (solute carrier family 27 member 3)
- REX1BD (required for excision 1-B domain containing)
- C2CD5 (C2 calcium dependent domain containing 5)
- CCL25 (C-C motif chemokine ligand 25)
- GLP2R (glucagon like peptide 2 receptor)
- APEH (acylaminoacyl-peptide hydrolase)
- AKAP13 (A-kinase anchoring protein 13)
- NQO2 (N-ribosyldihydronicotinamide:quinone dehydrogenase 2)
- DRD2 (dopamine receptor D2)
- C5 (complement C5)
- SNCA (synuclein alpha)
- BBX (BBX high mobility group box domain containing)
- GRIK1 (glutamate ionotropic receptor kainate type subunit 1)
- HEMK1 (HemK methyltransferase 1, mitochondrial release factors N(5)-glutamine)
- JPT2 (Jupiter microtubule associated homolog 2)
- ITGA4 (integrin subunit alpha 4)
- MAIP1 (matrix AAA peptidase interacting protein 1)
- IFI44L (interferon induced protein 44 like)
- DYNC2LI1 (dynein cytoplasmic 2 light intermediate chain 1)
- GPD2 (glycerol-3-phosphate dehydrogenase 2)
- CA14 (carbonic anhydrase 14)
- CFH (complement factor H)
- WASHC3 (WASH complex subunit 3)
- CD40 (CD40 molecule)
- RRAGA (Ras related GTP binding A)
- ABHD2 (abhydrolase domain containing 2, acylglycerol lipase)
- STXBP2 (syntaxin binding protein 2)
- ENTREP3 (endosomal transmembrane epsin interactor 3)
- SYNGR3 (synaptogyrin 3)
- KRT13 (keratin 13)
- TRIM13 (tripartite motif containing 13)
- PSMA7 (proteasome 20S subunit alpha 7)
- ASRGL1 (asparaginase and isoaspartyl peptidase 1)
- FAM13B (family with sequence similarity 13 member B)
- TCERG1 (transcription elongation regulator 1)
- BTF3P11 (basic transcription factor 3 pseudogene 11)
- GYS1 (glycogen synthase 1)
- EMX1 (empty spiracles homeobox 1)
- PTK2B (protein tyrosine kinase 2 beta)
- HNF4G (hepatocyte nuclear factor 4 gamma)
- CD58 (CD58 molecule)
- CPA4 (carboxypeptidase A4)
- ADH5 (alcohol dehydrogenase 5 (class III), chi polypeptide)
- ANP32A (acidic nuclear phosphoprotein 32 family member A)
- FOXRED2 (FAD dependent oxidoreductase domain containing 2)
- FERRY3 (FERRY endosomal RAB5 effector complex subunit 3)
- CCDC59 (coiled-coil domain containing 59)
- UBQLN2 (ubiquilin 2)
- DLGAP4 (DLG associated protein 4)
- EPOR (erythropoietin receptor)
- BCL2L14 (BCL2 like 14)

Down-regulated or lower (28):
- DCLK2 (doublecortin like kinase 2)
- ALDOA (aldolase, fructose-bisphosphate A)
- ATP8B2 (ATPase phospholipid transporting 8B2)
- EGFR (epidermal growth factor receptor)
- KAT8 (lysine acetyltransferase 8)
- GMIP (GEM interacting protein)
- KCNK15 (potassium two pore domain channel subfamily K member 15)
- IL16 (interleukin 16)
- FN1 (fibronectin 1)
- API5 (apoptosis inhibitor 5)
- HROB (homologous recombination factor with OB-fold)
- EIF4G1 (eukaryotic translation initiation factor 4 gamma 1)
- DAXX (death domain associated protein)
- MPP3 (MAGUK p55 scaffold protein 3)
- RPN1 (ribophorin I)
- OXCT1 (3-oxoacid CoA-transferase 1)
- KIAA0509
- PRUNE1 (prune exopolyphosphatase 1)
- COPB2 (coat protein complex I subunit beta 2)
- AKTIP (AKT interacting protein)
- TAPBPL (TAP binding protein like)
- HCN2 (hyperpolarization activated cyclic nucleotide gated potassium and sodium channel 2)
- PVALB (parvalbumin)
- CLEC1B (C-type lectin domain family 1 member B)
- AIMP2 (aminoacyl tRNA synthetase complex interacting multifunctional protein 2)
- H2AC16 (H2A clustered histone 16)
- DSG2 (desmoglein 2)
- ADRA1A (adrenoceptor alpha 1A)
